Organism: Homo sapiens
Source: Enrichr library LINCS L1000 Chem Pert
Set type: genes differentially expressed after treatment with a drug or compound
Resource: https://clue.io/

Up-regulated or higher (157):
AASS, ABCA1, ACTG1, ADCY2, ADCYAP1, ADH5, ADM, AKR1C2, ALDOB, ANKRD12, ANP32A, APEH, APOE, ARID5A, ASGR2, ASRGL1, ATAD2, ATP2B3, ATP2C1, B3GALT1, BAG4, BMAL1, BNC2, BTF3P11, BTG3,
BTNL2, C11ORF48, C2CD5, C5, CAT, CBLL1, CCDC106, CCL25, CCR9, CD81, CDC14A, CDH3, CDHR1, CEP76, CFH, CGGBP1, CHN1, CHRNA9, CLN3, COL8A2, CORT, COTL1, CPA4, CPD, CPED1,
CRBN, CREB1, CSHL1, CTRB2, CYP2W1, DCAF10, DCAF11, DCK, DDX18, DDX3X, DICER1, DLEC1, DNAH9, DNMT3L, DPM2, DRD2, DTL, DYNC2LI1, EIF1AX, EMX1, EP300, EPN2, EPOR, ERGIC3, ERLIN1,
ESR1, FBXL12, FDFT1, FOXRED2, FSCN1, GAR1, GDI2, GFAP, GFI1, GHR, GNG5, GPD2, GRID2, GTSE1, GUCY1B1, GYS1, HSPG2, ICAM3, IDUA, IGFBP1, IGFBP2, INVS, ITM2B, JUN, KAZN,
KIF18B, LOC389906, MAIP1, MNAT1, MPC2, MVB12B, NOC2L, NOP14-AS1, NPBWR2, NQO2, PAX4, PCDH7, PKP3, PLCE1, PLP1, PLS1, PLS3, PLXDC1, PMM2, PMP22, POLD4, POLR3F, PPARG, PPP1CA, PRKAG2,
PROS1, PTK2B, RAC2, RBM15B, RFPL2, RFX1, RNF34, RPAP1, RPL31, RRP8, SDHAF3, SLC27A3, SLC30A10, SLC38A6, SLC38A7, SLC3A2, SMC1A, SNCA, SPPL2B, SQLE, STX1A, TADA3, TBC1D1, TCERG1, TCF12,
TCF7, THAP11, TNK2, TRIM13, UNC93B1, USP14, YIPF1

Down-regulated or lower (122):
RLBP1, ADCY1, ANKRD36BP2, AAK1, ATP6V0A1, FBXW4P1, STAT5B, MPP3, CACNA1I, FAM13A, ADAMTS2, APAF1, GPX7, FOLH1, ZSCAN12, CAPRIN1, CNIH1, ENPP4, KIFBP, PHGDH, ANKLE2, ADGRE3, BAD, AMH, CNTLN,
GUCY1A2, ZC2HC1C, NENF, SPAG7, ATP6V1D, GNB3, FXYD3, COA1, COL5A1, EED, CDKL5, BBS4, ARL1, ANXA2, ZNF862, DCAKD, ESRRA, ADAMTS7, BCL6, GDPD5, DBN1, ACTR5, RPN1, ASB1, ELMO1,
CD86, FRAT2, GPLD1, DRAM1, GRK3, BCAR3, TIMM17B, EPHA4, ARHGDIB, ITGB5, ALAD, ASGR1, DLGAP1, MTCL1, OXCT1, CCL22, CADM4, AMD1, ERG, BABAM2, ATP8B4, CCNC, FLJ11292, IKBKE, GPATCH3,
LSR, ADGRA2, PTPRC, COPS8, CENPA, CAPNS1, HCG4B, SACK1E, TFDP1, CES3, CD24, LHX1, LAGE3, WASF3, ATP5MJ, GUCA2B, CALU, CCND3, RECK, JMJD6, COL4A6, EIF4EBP1, POLG2, DAXX, DEGS1,
FERMT2, PDAP1, MAPKAPK2, GFI1B, ITIH3, DOT1L, EGFR, CD47, HROB, TGFBR2, FGFR2, LCOR, APPBP2, BCS1L, FGF18, AJAP1, ANXA3, ADAM5, PSME2, EHBP1, FAM131A, CDC16

Gene set: CPC006 HT29 24H-rottlerin ncgc00025228-11-9.68
